DOK2
Homo sapiens, Harmonizome dataset LINCS L1000 CMAP CRISPR Knockout Consensus Signatures

docking protein 2, 56kDa. The protein encoded by this gene is constitutively tyrosine phosphorylated in hematopoietic progenitors isolated from chronic myelogenous leukemia (CML) patients in the chronic phase. It may be a critical substrate for p210(bcr/abl), a chimeric protein whose presence is associated with CML. This encoded protein binds p120 (RasGAP) from CML cells. [provided by RefSeq, Jul 2008] (NCBI Entrez Gene Database, 9046)

Link: https://ncbi.nlm.nih.gov/gene/9046
Set type: gene perturbation
Association: gene-gene associations by differential expression of gene A following perturbation of gene B
Measurement: gene expression by L1000 assay

Increased expression (249):
XIC LSM5 SPRED2 FIS1 SLC5A6 NVL SMC1A BST2 PBX3 STXBP2 PLAAT3 LRRFIP1 PEG10 AZGP1 ANKRD11 FGA BRD4 DEGS1 FGG EIF5 NAV2 KDM6A ARL4A SIRT3 MLPH
ZMYND8 EIF1AX NUDT9 USP47 C4BPA STAT3 NLRP2 AKAP8 SLC26A3 NELL2 HOMER2 AKR1B1 DDR2 ITPR3 ENAH POLR2D COL9A3 ALDH2 PGGHG LAPTM4B LBH CYP1B1 MYO5C ZNF423 PLA1A
RUFY2 CHAC1 NEFH SYBU BLTP2 THOC2 TNC FGB NMNAT2 SFRP4 RHBDF1 TUBB2B DCLK1 NKX2-1 NNAT APOA2 MAFG CXCL13 TGM2 APOB LRRN3 MICU2 SVIL GYG2 USP9X
BMP2 CCR7 GPRC5A ALDH1A2 ADGRG2 REC8 ORM1 CNTNAP2 LMO3 PMEPA1 ASS1 COCH ASNS OFD1 GLS MAOA FOXO1 LDOC1 TBL1X NFIC ARID1A GNMT DNAJC2 LIN28A WWC3
FUS SUN1 EPHB2 MGP SRSF11 ENTREP1 HMGB1 SPP1 HSPA6 NUDT4 IL7R HLA-DQA1 LYN MZB1 RBM26 SIDT2 JUND GNA11 NOTCH3 NAT10 ABCC10 RRM1 MXRA5 PON3 ZC3HAV1
ID1 FLRT3 GSPT2 RPL10 GFOD3P TMEM164 EREG EIF5B HSPH1 PUDP CDV3 GARS1 AGRN RESF1 THBS4 ZNF562 PIEZO2 COL4A5 STK26 SERINC5 LTBP4 SLTM RCBTB2 JCHAIN CCNL2
CNIH4 APOH TG ALB TMEM87A SLIT2 HGSNAT KDM5A SPEN FGFR1 SKIC2 CEP15 AVL9 SPANXD UBB CELF1 TRRAP ITGA3 TUBB2A ANXA5 STEAP3 GABBR1 NANOG CHFR PRKAR2B
SHTN1 HSD17B12 SLC25A6 DDX3X CHD8 TOX3 CELP SEMA3C PLCXD1 ZNF3 GPC3 DSTN RRS1 SP2 IGHMBP2 LGALS3BP LIMCH1 LITAF ZBTB16 IGF2BP3 CELF2 MATN2 BIRC3 PFDN4 STS
PMEL UBR4 ATIC RAD23B IKZF1 NFATC3 CES1 UPF3A TNPO3 PDPK1 AMOTL2 HNRNPA1 MCM7 KRT18 AHSG AGR2 TFRC PLIN1 RHOF CCL20 SERPINA7 CNPY3 MRPL9 GTPBP2 FGL1
LPIN2 AIM2 NES NPY HAL TTR CHD4 TTC17 MX1 TDG SRSF6 PTGIS CDA HSPB1 MSL1 EGR3 DSC1 NCOA3 SERPINB9 ZBED5 ACSL1 EXOSC10 LTB OLFM1

Decreased expression (249):
S100A8, RPS4Y1, LTF, MAP7, EIF1AY, HS2ST1, KDM5D, S100A9, AQP3, KRT5, SERPINB5, CSTA, HBB, VCAM1, KRT6A, GET1, TCN1, CA2, KRT13, BBOX1, CLDN10, SERPINE2, GJA1, S100P, FXYD3,
S100A2, TNFAIP6, SPRR1B, NRN1, TACSTD2, EMX2, FMO1, KRT17, FGFR3, KRT6B, PSCA, MAGEA3, HSPA2, FABP5, KRT14, DAB2, ENPEP, SPRR3, DDX3Y, SPARC, TRIM29, HOPX, DSG3, GSTA1, AKR1C3,
LYZ, PRAME, SERPINB2, RGCC, PTGER4, IL1RN, MSMB, FABP4, SLC15A2, PIGP, SLC2A5, PTGER2, PPM1H, UPK1B, HEY1, PPP1R3C, TFPI, SCRG1, MBD2, PI3, PRKD3, MT1F, GMDS, DCK, AK4,
COMT, SPRR1A, IL1R2, ANOS1, GATM, KCNJ15, EAPP, CASP2, KLK10, SORL1, SLC27A2, METRN, TMEM14A, MGAM, TRH, NOX4, ECM1, ADM, BAALC, ZNF185, NR2F1, SLC25A11, NRCAM, BASP1, COQ8A,
KLK11, CARMIL1, GRIA2, B4GALT5, PROM1, HS3ST1, MTCL1, SSX2IP, PLCB1, CPA3, S100A14, EPYC, PAN2, ANKRD6, PAX6, USP9Y, FGFBP1, SLC1A3, SMPDL3A, DNAJA3, ANPEP, ST6GALNAC2, GSTM3, ASXL2, PELI2,
ASPA, STX7, CST3, MT1H, ADO, PITX1, TAP1, DAXX, IRF1, CPE, SLC17A3, TFEC, PDZK1, GUCY2C, MT3, CYFIP1, CXCL3, ALDH3A1, CETN2, H1-10, ACYP2, CSPG5, TMPRSS4, ITGA6, FABP7,
STK10, PKP1, KANK1, PIGK, VSNL1, SERPINA1, IDH2, PDLIM2, NHERF1, POMZP3, GLUL, PTPRZ1, LRP2, PERP, IRF6, LOX, ZNF395, NAB1, LMO2, RRAGA, WFDC1, SLC31A2, CHST7, RNF167, AQP1,
TPD52L1, IRF2, RPRD1A, PSMB9, AQP4, BAMBI, DSC2, NDUFA8, DIRAS2, DIPK1A, MRPS30, SPON1, SLC6A8, MEIS1, ELP5, F8, LZTFL1, SLC14A1, RNPS1, TMEM176B, SEL1L3, PHACTR2, MT1HL1, RUNX1, PSMB8,
PEA15, TNNT1, TMEM59, PMP2, PRF1, BHMT, SENP3, WASF1, POLR2I, IFITM3, MYCL, CXCL5, NDRG2, SPRR2B, NME4, ALDH1A1, DNAJC12, CHEK2, MME, TTC33, MLF1, HLTF, ITPKB, SRGN, PFKP,
RC3H2, JRKL, ATP5F1C, MACIR, TOX, ZBED8, MT1E, CDKN2A, PHLPP1, ADAM28, TPST1, HPGDS, TMEM158, PLSCR4, DOK5, ACAA1, AMH, GRB7, WNT5A, FPR1, ANGPT1, PRR5L, RAP1GDS1, LGALS2
